# SLC31A1

Organism: Homo sapiens
Source: CM4AI KOLF21J CRISPRi Gene Perturbation Atlas, Harmonizome

Up-regulated genes (229):
ITGB3, PCDHAC2, TPPP2, BIN2, P2RX3, CARD18, SMCR8, HASPIN, ARMCX1, ICA1L, RPP21, CC2D2A, GIPC3, ACP4, DMRTB1, RASSF10, TRIM74, KIF6, SLC46A3, TACSTD2, KLRF1, MR1, ZNF609, RGS8, CES4A,
NYX, MS4A12, FCMR, DLX4, LRRC31, CENPT, SIGLECL1, LRG1, SCNN1G, CCDC97, FAM171B, CCR6, WNT2, PIGR, CPLX1, C9orf152, HAMP, DRC7, FGF17, EVPL, TPBGL, IKZF3, IGFL3, RSPH10B, BTNL9,
NOTCH2NLR, C10orf90, PLA1A, ADAD2, KRTAP4-12, RGS21, CALR3, CUX2, PLIN2, CACNA1F, SPDYE2B, MEF2C, KL, OR7D2, PPP1R27, PCDH8, OR52A5, ADGRA1, GJB5, ADRB1, PFAS, KIAA0319L, SLITRK4, SH3TC1, LILRB3,
STING1, PARP3, LRRC36, GPR35, UCN, ELOA2, SYTL2, VIT, PNPLA7, PIH1D2, SIGLEC9, GPR52, RASSF2, BTN3A1, MAB21L3, SLC12A2, EMX2, ERCC3, CCDC198, SP5, KCNA7, DCAF8L2, AKR1C2, FGF5, SLC4A1,
ERCC5, PRSS21, ZNF10, SCARA5, FAM78A, MS4A5, ACTL8, PCDHGB4, ZC3H6, GOLGA6D, TPPP3, SCARF1, MUC16, FAM227A, CARD10, ACTL10, NPC1L1, RGS4, CLEC19A, TRIM15, VOPP1, ARK2C, TSPO2, GCM2, C3orf22,
POM121L2, FGF21, GPR108, ZFHX3, DCAF13, IL12A, KBTBD12, HPD, ENTPD7, FGF8, SH3BGR, TEX14, DES, PPP1R1B, A3GALT2, GJB3, PEAR1, ITGA9, LRRC63, CFAP97D2, RNF133, S100A5, MED1, MAP4K4, TMEM89,
HBA1, SNX14, BTG4, TAS2R4, GBA3, CSAG3, LY6G5C, BAALC, SLC35G6, CRYBB3, KLK11, PSG7, DMP1, ROPN1L, TTLL13, HBB, GHRH, OSTN, ARX, AQP1, CLEC18B, ILDR1, MRAP, EXOC3, NLRP8,
PARP12, PPP4R1, NPTXR, TMPRSS13, TBC1D26, METTL17, SYNDIG1, GALNT18, LMX1A, GPR75, C7, PADI1, GAL3ST2, PCDHB11, ATOH8, CSRNP3, IDH3B, ADI1, SYT12, RIIAD1, UTF1, ASB14, SERPINA10, TERF2IP, ASCL5,
H2BC14, PSKH2, DHRS9, GPR27, ARGFX, UBQLNL, TOMM40L, RFX7, CCR3, ZNF518B, LRRK2, SRC, H2BK1, CBLN2, ABCA9, TTC29, SAMD11, MIS18A, RBPMS, UGT8, BHMT2, PLAU, FAM81B, LAMP1, H1-8,
GUCY2F, NUTM2B, CARNS1, IL37
